# Omeprazole_A-427

Organism: Homo sapiens
Source: Harmonizome dataset Tahoe Therapeutics Tahoe 100M Perturbation Atlas
Set type: drug perturbation
Association: gene-drug perturbation associations by differential expression of gene following drug perturbation
Measurement: gene expression by RNA-seq

Omeprazole perturbation in A-427 cell line (Tahoe Therapeutics)

Increased expression (100):
- DST (dystonin)
- HSP90AB1 (heat shock protein 90 alpha family class B member 1)
- PDE4D (phosphodiesterase 4D)
- SEMA3A (semaphorin 3A)
- ITGB1 (integrin subunit beta 1)
- CELF2 (CUGBP Elav-like family member 2)
- HNRNPA2B1 (heterogeneous nuclear ribonucleoprotein A2/B1)
- TENM3 (teneurin transmembrane protein 3)
- ERBB4 (erb-b2 receptor tyrosine kinase 4)
- ALDH1A1 (aldehyde dehydrogenase 1 family member A1)
- SLC2A3 (solute carrier family 2 member 3)
- DCBLD2 (discoidin, CUB and LCCL domain containing 2)
- MED13L (mediator complex subunit 13L)
- PCDH7 (protocadherin 7)
- ROBO2 (roundabout guidance receptor 2)
- MMP12 (matrix metallopeptidase 12)
- ADGRG6 (adhesion G protein-coupled receptor G6)
- MDM2 (MDM2 proto-oncogene)
- LMO7 (LIM domain 7)
- XPO1 (exportin 1)
- CRISPLD1 (cysteine rich secretory protein LCCL domain containing 1)
- ERRFI1 (ERBB receptor feedback inhibitor 1)
- UAP1 (UDP-N-acetylglucosamine pyrophosphorylase 1)
- EGLN1 (egl-9 family hypoxia inducible factor 1)
- BIRC3 (baculoviral IAP repeat containing 3)
- STARD4 (StAR related lipid transfer domain containing 4)
- IL6ST (interleukin 6 cytokine family signal transducer)
- TXNRD1 (thioredoxin reductase 1)
- PABPC1 (poly(A) binding protein cytoplasmic 1)
- NEK7 (NIMA related kinase 7)
- PCBP2 (poly(rC) binding protein 2)
- ZBTB20 (zinc finger and BTB domain containing 20)
- PSMD2 (proteasome 26S subunit ubiquitin receptor, non-ATPase 2)
- NLGN1 (neuroligin 1)
- CXADR (CXADR cell adhesion molecule)
- PDGFC (platelet derived growth factor C)
- KIF5B (kinesin family member 5B)
- EIF4G1 (eukaryotic translation initiation factor 4 gamma 1)
- SPTBN1 (spectrin beta, non-erythrocytic 1)
- AXIN2 (axin 2)
- CRIM1 (cysteine rich transmembrane BMP regulator 1)
- DPYD (dihydropyrimidine dehydrogenase)
- BIRC2 (baculoviral IAP repeat containing 2)
- CDK6 (cyclin dependent kinase 6)
- CUBN (cubilin)
- AKT3 (AKT serine/threonine kinase 3)
- NPM1 (nucleophosmin 1)
- USP9X (ubiquitin specific peptidase 9 X-linked)
- EEF2 (eukaryotic translation elongation factor 2)
- ECT2 (epithelial cell transforming 2)
- PRKCI (protein kinase C iota)
- OXR1 (oxidation resistance 1)
- ZNF217 (zinc finger protein 217)
- TMEM41B (transmembrane protein 41B)
- BIRC6 (baculoviral IAP repeat containing 6)
- MPG (N-methylpurine DNA glycosylase)
- LDHA (lactate dehydrogenase A)
- FXR1 (FMR1 autosomal homolog 1)
- PDK4 (pyruvate dehydrogenase kinase 4)
- YES1 (YES proto-oncogene 1, Src family tyrosine kinase)
- HDLBP (high density lipoprotein binding protein)
- HNRNPU (heterogeneous nuclear ribonucleoprotein U)
- ETNK1 (ethanolamine kinase 1)
- EIF4A2 (eukaryotic translation initiation factor 4A2)
- TPI1 (triosephosphate isomerase 1)
- PDE4B (phosphodiesterase 4B)
- KDM3A (lysine demethylase 3A)
- EXOC6B (exocyst complex component 6B)
- AHNAK (AHNAK nucleoprotein)
- ANXA1 (annexin A1)
- ERBIN (erbb2 interacting protein)
- PRKDC (protein kinase, DNA-activated, catalytic subunit)
- SLC38A2 (solute carrier family 38 member 2)
- HUWE1 (HECT, UBA and WWE domain containing E3 ubiquitin protein ligase 1)
- GJA1 (gap junction protein alpha 1)
- HNRNPA1 (heterogeneous nuclear ribonucleoprotein A1)
- EPHA6 (EPH receptor A6)
- PLK2 (polo like kinase 2)
- SNCA (synuclein alpha)
- PGK1 (phosphoglycerate kinase 1)
- DSPP (dentin sialophosphoprotein)
- CLDN1 (claudin 1)
- OLR1 (oxidized low density lipoprotein receptor 1)
- TMEM131 (transmembrane protein 131)
- GASK1B (golgi associated kinase 1B)
- PEG10 (paternally expressed 10)
- ADAM17 (ADAM metallopeptidase domain 17)
- MSH6 (mutS homolog 6)
- USP34 (ubiquitin specific peptidase 34)
- TNPO1 (transportin 1)
- ANKRD28 (ankyrin repeat domain 28)
- ATP11A (ATPase phospholipid transporting 11A)
- THOC1 (THO complex subunit 1)
- NEBL (nebulette)
- YBX3 (Y-box binding protein 3)
- TBL1XR1 (TBL1X/Y related 1)
- KPNA4 (karyopherin subunit alpha 4)
- RICTOR (RPTOR independent companion of MTOR complex 2)
- NDUFV2 (NADH:ubiquinone oxidoreductase core subunit V2)
- DYNC1H1 (dynein cytoplasmic 1 heavy chain 1)

Decreased expression (100):
- TMSB10 (thymosin beta 10)
- HMGA2 (high mobility group AT-hook 2)
- RAB7A (RAB7A, member RAS oncogene family)
- FTL (ferritin light chain)
- RPS6 (ribosomal protein S6)
- ACTG1 (actin gamma 1)
- RPL37A (ribosomal protein L37a)
- PITPNC1 (phosphatidylinositol transfer protein cytoplasmic 1)
- RPL35A (ribosomal protein L35a)
- EGR1 (early growth response 1)
- RPS12 (ribosomal protein S12)
- PTMA (prothymosin alpha)
- ERO1A (endoplasmic reticulum oxidoreductase 1 alpha)
- TPT1 (tumor protein, translationally-controlled 1)
- RPS8 (ribosomal protein S8)
- RPS27A (ribosomal protein S27a)
- RPS19 (ribosomal protein S19)
- RPLP1 (ribosomal protein lateral stalk subunit P1)
- RPLP2 (ribosomal protein lateral stalk subunit P2)
- RPL34 (ribosomal protein L34)
- GCG (glucagon)
- EHBP1 (EH domain binding protein 1)
- INTS6 (integrator complex subunit 6)
- RPL26 (ribosomal protein L26)
- RPS3 (ribosomal protein S3)
- GAPDH (glyceraldehyde-3-phosphate dehydrogenase)
- LOC102724023 (glutamine amidotransferase class 1 domain containing 3B)
- AREG (amphiregulin)
- RPL23 (ribosomal protein L23)
- RPL31 (ribosomal protein L31)
- RPS27 (ribosomal protein S27)
- RPS13 (ribosomal protein S13)
- SERPINB2 (serpin family B member 2)
- SLC38A1 (solute carrier family 38 member 1)
- RPS29 (ribosomal protein S29)
- EIF4G3 (eukaryotic translation initiation factor 4 gamma 3)
- RPL36 (ribosomal protein L36)
- RPL12 (ribosomal protein L12)
- EIF1 (eukaryotic translation initiation factor 1)
- RPL36A (ribosomal protein L36a)
- SMC4 (structural maintenance of chromosomes 4)
- RPS23 (ribosomal protein S23)
- NAV3 (neuron navigator 3)
- RPL38 (ribosomal protein L38)
- HMGB1 (high mobility group box 1)
- CUX1 (cut like homeobox 1)
- RPS16 (ribosomal protein S16)
- RPL37 (ribosomal protein L37)
- THSD4 (thrombospondin type 1 domain containing 4)
- RPL9 (ribosomal protein L9)
- P4HB (prolyl 4-hydroxylase subunit beta)
- RPS14 (ribosomal protein S14)
- TPM4 (tropomyosin 4)
- RPL19 (ribosomal protein L19)
- NHSL1 (NHS like 1)
- RPL17-C18orf32 (RPL17-C18orf32 readthrough)
- HSP90AA1 (heat shock protein 90 alpha family class A member 1)
- RPL10A (ribosomal protein L10a)
- S100A6 (S100 calcium binding protein A6)
- HSP90B1 (heat shock protein 90 beta family member 1)
- ANKRD12 (ankyrin repeat domain 12)
- S100A10 (S100 calcium binding protein A10)
- HSPB1 (heat shock protein family B (small) member 1)
- S100A11 (S100 calcium binding protein A11)
- LRRC23 (leucine rich repeat containing 23)
- MAP1LC3B (microtubule associated protein 1 light chain 3 beta)
- TBCA (tubulin folding cofactor A)
- RPL28 (ribosomal protein L28)
- CNRIP1 (cannabinoid receptor interacting protein 1)
- PSMA7 (proteasome 20S subunit alpha 7)
- JMJD1C (jumonji domain containing 1C)
- NR2F1 (nuclear receptor subfamily 2 group F member 1)
- EIF2S2 (eukaryotic translation initiation factor 2 subunit beta)
- RPS25 (ribosomal protein S25)
- PRDX1 (peroxiredoxin 1)
- EIF5B (eukaryotic translation initiation factor 5B)
- HM13 (histocompatibility minor 13)
- RPL11 (ribosomal protein L11)
- GNAS (GNAS complex locus)
- BABAM2 (BRISC and BRCA1 A complex member 2)
- SCD (stearoyl-CoA desaturase)
- RPS10 (ribosomal protein S10)
- RPS26 (ribosomal protein S26)
- YWHAB (tyrosine 3-monooxygenase/tryptophan 5-monooxygenase activation protein beta)
- RPS4X (ribosomal protein S4 X-linked)
- TAS2R14 (taste 2 receptor member 14)
- RPL5 (ribosomal protein L5)
- TIMP2 (TIMP metallopeptidase inhibitor 2)
- DDIT3 (DNA damage inducible transcript 3)
- EEF1D (eukaryotic translation elongation factor 1 delta)
- RPL7A (ribosomal protein L7a)
- FAU (FAU ubiquitin like and ribosomal protein S30 fusion)
- GBE1 (1,4-alpha-glucan branching enzyme 1)
- MT2A (metallothionein 2A)
- JUN (Jun proto-oncogene, AP-1 transcription factor subunit)
- RPL27A (ribosomal protein L27a)
- RPS2 (ribosomal protein S2)
- MYH15 (myosin heavy chain 15)
- TUBA1B (tubulin alpha 1b)
- VPS72 (vacuolar protein sorting 72 homolog)
